Organism: Homo sapiens
Source: CM4AI KOLF21J CRISPRi Gene Perturbation Atlas, Harmonizome

Up-regulated genes (267):
NAT1 CXorf58 TIMP4 PKNOX1 MUSTN1 PPAN OR10A6 MDH1B CRIP2 MEP1B NDP CLEC14A BRINP3 COTL1 EMILIN1 ILF2 EZR ACADL CDKN2A GAD2 PLEKHD1 BTBD18 DNAAF19 TNFRSF10C EVI5L
TAF7L SUGP2 TNFRSF13C OR52E5 PMP2 PCSK1N FGF10 ZNF678 NDNF DENR CISD3 CHRNB3 UPB1 ARL4A PCDHAC2 SHC4 OOSP3 ADA XG FLI1 PLAAT5 CRIP1 TRAIP TRIT1 FCF1
TTC38 UBXN10 CARM1 APOL6 CSE1L CCNB3 IRX3 MYO7B TRIP10 PAQR9 NIPAL4 BTN1A1 ESRP2 ADAM29 KIF11 FAM240A TMEFF1 PPCDC CH25H ACTL8 PIRT ZC2HC1B CYP2C8 PRSS54 ZNF835
SLC37A2 TMEM196 MFAP4 LDHC RGPD6 PLN SPHKAP APOM CPEB2 RBM17 IGIP C16orf96 FSHR LYG2 OTOF VSIG1 SYP NUPR1 GRM2 ZDHHC11B COL6A5 CD86 SPATA31A1 CITED1 EIF4E
AMIGO1 SERTM1 TGM4 LDB3 C1orf116 BEX1 TUBA3D MPL DENND4B UGCG CNGA4 GLOD5 SCIN EEF1B2 MYO16 ECM1 SIT1 BMP8A MMP20 PGBDF HELLS KCNJ9 MYL11 CA1 NPFF
RAB11FIP4 XKRX ANGPTL6 MPPED1 PRR15L PRAM1 AMBP MYT1 TBCK GDF5 WDR81 ODR4 GBX2 MIS12 PTGIR CXCR2 MTERF3 ADAMTSL5 RPH3A TNIP3 CFAP44 RETREG1 KCNF1 SGK2 SMIM40
GRAPL GNAT2 GPR87 KASH5 NSG2 CLEC18B CLEC1A CFAP99 CLDN9 GLIPR1L2 ELL3 CTAGE9 VCX3B TEX29 C8orf48 RLN1 AZI2 APBB2 DUSP15 TNFRSF19 CXCL2 GJC2 PLEKHA7 GGTA1 VASN
UROS PLA2G2C EYA2 HERC1 MLIP UGT1A8 HPD CXCL13 PCSK1 SLC5A7 FAM25G VPS41 TSSK1B CDK9 ACE CCIN HLX GPHA2 PCDHGA7 SPRR2A CRLF2 NPIPA7 SPMIP11 OR2AG1 TSPO
CASQ1 NR1H4 CDH9 FAM163A ADAMTS15 GPAT2 PRND UGT2B17 MINDY4B GCSAM PTPRC ART3 CNPY2 GMCL2 UCMA TBX22 MAOA C3orf22 PRB2 E2F8 MEPE KRT12 KLRF1 ZFP28 FOXN3
FAM43B HHATL ALS2CL FBXO47 SYTL4 TBX10 CSRP3 SCGB1D2 ADH6 H2AC1 ANXA8 CSRP1 ADIRF GLS2 PGF POU3F2 TM4SF20 ZNF728 NPFFR1 DOK7 CD6 TAS1R1 SIL1 PI16 RANBP3L
SIGLEC6 BLACAT1 HEATR9 ACADS GDPD5 UFSP1 MPC1L SUSD2 CYS1 ABCB11 KAT2B AKR1C1 PSPN PADI2 ITIH4 LY96 CCDC14

Silenced gene: MZT1
